Organism: Homo sapiens
Source: Enrichr library LINCS L1000 Chem Pert
Set type: genes differentially expressed after treatment with a drug or compound
Resource: https://clue.io/

Up-regulated or higher (41):
- AGRN (agrin)
- AHCYL2 (adenosylhomocysteinase like 2)
- ARSD (arylsulfatase D)
- ASMT (acetylserotonin O-methyltransferase)
- BATF (basic leucine zipper ATF-like transcription factor)
- BAZ2A (bromodomain adjacent to zinc finger domain 2A)
- CCDC92 (coiled-coil domain containing 92)
- CD207 (CD207 molecule)
- CDC14B (cell division cycle 14B)
- CDK2 (cyclin dependent kinase 2)
- COL4A3 (collagen type IV alpha 3 chain)
- CTNNAL1 (catenin alpha like 1)
- CYP2A6 (cytochrome P450 family 2 subfamily A member 6)
- DENND3 (DENN domain containing 3)
- DRAM1 (DNA damage regulated autophagy modulator 1)
- DSG2 (desmoglein 2)
- DTNB (dystrobrevin beta)
- ELP3 (elongator acetyltransferase complex subunit 3)
- ENPP1 (ectonucleotide pyrophosphatase/phosphodiesterase 1)
- GBE1 (1,4-alpha-glucan branching enzyme 1)
- GHR (growth hormone receptor)
- GPC4 (glypican 4)
- GYG2 (glycogenin 2)
- HLA-DRA (major histocompatibility complex, class II, DR alpha)
- IDH3A (isocitrate dehydrogenase (NAD(+)) 3 catalytic subunit alpha)
- LOC100287483
- MAU2 (MAU2 sister chromatid cohesion factor)
- MSH6 (mutS homolog 6)
- NAXD (NAD(P)HX dehydratase)
- NFATC3 (nuclear factor of activated T cells 3)
- NOTCH1 (notch receptor 1)
- NR4A2 (nuclear receptor subfamily 4 group A member 2)
- NRF1 (nuclear respiratory factor 1)
- P2RY14 (purinergic receptor P2Y14)
- P2RY2 (purinergic receptor P2Y2)
- PPP2R5D (protein phosphatase 2 regulatory subunit B'delta)
- PTPRJ (protein tyrosine phosphatase receptor type J)
- RB1 (RB transcriptional corepressor 1)
- RBCK1 (RANBP2-type and C3HC4-type zinc finger containing 1)
- TMEM230 (transmembrane protein 230)
- ULK2 (unc-51 like autophagy activating kinase 2)

Down-regulated or lower (49):
- ABCC6 (ATP binding cassette subfamily C member 6)
- ABCC8 (ATP binding cassette subfamily C member 8)
- ACOX1 (acyl-CoA oxidase 1)
- ADCY9 (adenylate cyclase 9)
- ADK (adenosine kinase)
- ADM (adrenomedullin)
- AKIRIN2-AS1
- APOOL (apolipoprotein O like)
- ARL3 (ARF like GTPase 3)
- ASB8 (ankyrin repeat and SOCS box containing 8)
- ATP2B2 (ATPase plasma membrane Ca2+ transporting 2)
- ATXN2L (ataxin 2 like)
- BLK (BLK proto-oncogene, Src family tyrosine kinase)
- C2CD2 (C2 calcium dependent domain containing 2)
- CALM1 (calmodulin 1)
- CCL19 (C-C motif chemokine ligand 19)
- CD44 (CD44 molecule (IN blood group))
- CNOT3 (CCR4-NOT transcription complex subunit 3)
- CTTN (cortactin)
- DECR2 (2,4-dienoyl-CoA reductase 2)
- DKK3 (dickkopf Wnt signaling pathway inhibitor 3)
- DNAJC15 (DnaJ heat shock protein family (Hsp40) member C15)
- DRAP1 (DR1 associated protein 1)
- DTX2 (deltex E3 ubiquitin ligase 2)
- EGFR (epidermal growth factor receptor)
- EML3 (EMAP like 3)
- FKBP4 (FKBP prolyl isomerase 4)
- GAPDH (glyceraldehyde-3-phosphate dehydrogenase)
- HNRNPH2 (heterogeneous nuclear ribonucleoprotein H2)
- HTATSF1 (HIV-1 Tat specific factor 1)
- IL6ST (interleukin 6 cytokine family signal transducer)
- KRT5 (keratin 5)
- L1CAM (L1 cell adhesion molecule)
- MEAK7 (MTOR associated protein MEAK7)
- NUS1P3 (NUS1 pseudogene 3)
- PLEKHH3 (pleckstrin homology, MyTH4 and FERM domain containing H3)
- PLSCR2 (phospholipid scramblase 2)
- PLXNA1 (plexin A1)
- RECK (reversion inducing cysteine rich protein with kazal motifs)
- RFC2 (replication factor C subunit 2)
- RPL18 (ribosomal protein L18)
- SLC29A1 (solute carrier family 29 member 1 (Augustine blood group))
- SMC4 (structural maintenance of chromosomes 4)
- SSTR3 (somatostatin receptor 3)
- TEAD3 (TEA domain transcription factor 3)
- TES (testin LIM domain protein)
- TOR1A (torsin family 1 member A)
- TP53BP1 (tumor protein p53 binding protein 1)
- ZWINT (ZW10 interacting kinetochore protein)

Set: CPC002 VCAP 24H-wiskostatin-10.0
